Compound: naloxone
Species: Homo sapiens
Database: DSigDB
Evidence: expression signature from Connectivity Map microarrays

Down in PC3 cells (29):
ILRUN UBA6 TAF9B NADK SRC SGPP1 ETV4 SATB2 TMED2 PABPN1 TRRAP SMAD4 PICALM CPD PTPRF TRAFD1 ILF3 EXOC5 CSTF2T SMARCD2 ATM ADK MEX3D SEC23IP SCAMP1
EHD1 TXLNA PRP4K SEC23A

Up in PC3 cells (2):
LINC00273, ZC3H7B
